# Cytarabine (hydrochloride)_LOX-IMVI

Organism: Homo sapiens
Source: Harmonizome dataset Tahoe Therapeutics Tahoe 100M Perturbation Atlas
Set type: drug perturbation
Association: gene-drug perturbation associations by differential expression of gene following drug perturbation
Measurement: gene expression by RNA-seq

Cytarabine (hydrochloride) perturbation in LOX-IMVI cell line (Tahoe Therapeutics)

Increased expression (100):
MDM2 EPB41L2 DTNA ENKUR DST UBR5 LSAMP RUNX1 TRIO MMP12 CD109 ZNF292 NUP58 EEF1A1 KDM3A SPAG9 TLE4 PTCHD4 EFNA5 MCTP1 PICALM KCNMA1 ASCC3 SAMD4A ADAM9
GLS2 GBE1 APP ETS1 MARCHF6 FNDC3B ELL2 MAPKAP1 ETNK1 CDC42BPA MYO6 MED13L PSMD14 AHNAK HDAC9 NCKAP1 BTAF1 ZFAND3 CSMD3 WDR43 MYO10 WDR45B HOOK2 KIAA1217 EIF4B
PUM2 RBM39 DDB2 HELZ CDC73 YBX3 FGFR1 WSB1 RTTN MAST4 AKT3 HSP90B1 DYRK1A EGLN1 ZMYM2 GPC6 P4HA1 CORO1C PDE4D ITGB1 FMN1 OGA REV3L PLK2 ZEB1
MSR1 PGK1 DYNC1H1 APLP2 RLF GSK3B ERO1A NAV3 MON2 ATP13A3 CFAP251 GPHN APBB2 NGLY1 RNF145 ADAMTS6 RBMS3 PPP2R2A BIRC6 TMPRSS15 PPM1D DIAPH3 ZFC3H1 HNRNPA1 NALF1

Decreased expression (100):
GAPDH VIM TMSB10 RPS6 MT2A FTL PTMA AKAP12 EGR1 RPL35A RPLP1 TPT1 RPLP2 RPS19 RPS12 RPL23 RPL37A RPS8 RPS3 POTEF VCL RPL12 SMURF2 RPS13 HMGA1
KIAA1549L RPL19 EIF1 RPL36 RPL8 CALM1 RPS25 PFN1 RPS23 PKM RPLP0 RPL31 NDRG1 RPL26 RACK1 RPS27A RPL9 HSP90AA1 NTM RPL28 SLC38A2 RPS14 RPS17 RPS29 RPL11
RPL5 RPL35 LOC112694756 LOC102724023 RPL36A RPL34 RPL18 RPL27A LDHA RPL13A NAV1 HMGA2 TPM4 ZBTB20 RPL7A RPS2 CSTB RPL37 RPS27 RPS16 RPS24 RPL30 PHLDA1 FOXP1 RPL17-C18orf32
TPI1 ADAM19 RPS21 RPS20 RPS10 RPL32 TXNRD1 RPL10A MCL1 ZFP36L1 TOP2A BRD2 CCN2 ZSWIM6 RPL27 UQCRB RPL15 MT1E RPS5 GNAS LRRFIP1 MT1X RPS11 LGALS1 NACA
